Organism: Homo sapiens
Source: Harmonizome dataset LINCS L1000 CMAP CRISPR Knockout Consensus Signatures
Set type: gene perturbation
Association: gene-gene associations by differential expression of gene A following perturbation of gene B
Measurement: gene expression by L1000 assay

Increased expression (250):
USP7, STEAP1, GLOD4, TOX3, RAPSN, ADH1B, GAPDH, ENO2, CXCL14, IGFBP2, LGR5, HMGN5, HMGB3, SLIT2, TSPYL5, EXOSC4, FBLN1, IMPA2, TM7SF2, PUF60, DLGAP5, INSIG1, MYO5C, SORBS1, CHRDL1,
AMDHD2, RNASEH2A, ANKRD10, SMCO4, PDGFRL, HMGB1, OIP5, HADHA, FASN, CCL19, MICU2, PSPH, SERPINF1, VCAM1, NSL1, CCL21, COMP, PIR, BIRC5, SLC37A4, LTBP2, HLA-DPA1, SPC25, PLN, RMI1,
NSDHL, FADS1, NUDT1, SFRP4, KCNE4, TOM1L1, NDN, CPT1A, DCXR, AGR2, CD36, NSMAF, MCOLN1, DPT, FGFR1, UBL3, PTGER3, H1-0, PFKL, PRDX2, TMEM106C, TMEM38B, ESR1, ERI2, IL7,
DACH1, GSAP, STK26, TARDBP, COL14A1, CD320, PRKCB, CDC45, HOOK2, ELOVL6, DES, MYB, GGCT, P2RY14, SI, CHEK2, SYBU, LSM5, TXNDC9, POLE2, TOP2B, KANK2, SMTN, THY1, BMI1,
CYP1B1, FOXM1, CRIP2, IGF1, LUC7L3, GSTT1, MAD2L1, SPON1, CDCA4, EFNB2, SAXO6, VRK1, HSD17B4, PAK1, LSM2, CCL13, TCFL5, MEOX1, DHRS11, RPA3, NPY1R, MOCOS, ABCB6, ZBED1, NR2F1,
FZD5, TMEM135, HES1, TNC, CCL15, NSD2, RPL10, TBC1D16, FMO5, HNRNPH2, SRPX, ECT2, CALML5, AVL9, PEX11A, VANGL1, TECR, DPYSL2, ZBTB18, ACTL6A, RDH14, HEPH, LRIG1, MCM5, PMF1,
CNN1, LBR, ACOT7, ETNK1, DHCR24, KCTD3, CPB1, YEATS4, EXOSC8, GINS2, PARPBP, RAB38, FKBP3, REG1A, ALDH1A2, BARD1, CENPM, DSCC1, GFOD3P, DNMT3B, RPS5, TMEM187, CDC20, SUB1, DNMT3A,
GPAA1, NEK2, HMMR, HSD11B1, RAD51AP1, APPL1, DDX39A, GINS1, NUSAP1, ASPN, CTH, ISLR, TMEM109, SELENOP, MIPEP, ZNF443, KIF14, RSBN1, ANGEL2, FBXO5, AKT1, MGP, DHCR7, MFAP5, SEPTIN10,
DDHD2, UBE2E3, REG3A, BRD3, RARRES2, NINJ2, PACSIN3, CPVL, MMP3, TACC3, ALG6, THOC6, NEIL3, SSBP2, DCK, CCNB2, CHMP6, PCGF2, CDC42EP4, MIOS, RTN3, SIAH2, MYCL, NPY, NCAPD3,
ASNS, DCLK1, SLC7A1, CCNA2, EXOSC7, AURKA, SPTSSA, DTYMK, RFC3, LDOC1, E2F8, TAGLN, KIF20A, CKS1B, NCAPG, STK3, GNAO1, SAP30, RCAN3, MRTFB, PHGDH, AOC3, NAT1, ETS2, MDK

Decreased expression (249):
GNAS, TNFSF10, ANXA1, SGK1, DKK1, IFI27, CXCL8, ADM, RGCC, IKBKE, TIMM22, AMIGO2, TFPI2, RHOBTB3, PTHLH, S100A8, MYOF, ABLIM1, FN1, KCNJ16, RND3, H2AC6, H2BC5, PLK2, GADD45A,
IER5, VNN1, SCD5, SIK1, RCBTB2, GPRC5A, PEG3, BAG3, GJA1, CX3CR1, SPRR3, PTK2, NRCAM, HMOX1, IFI6, DLK1, TM9SF3, FNDC3B, EDN3, BMP7, SLC2A5, UPK1B, UCHL1, CDKN1A, KRT5,
GALC, IPO13, FTH1, ATF3, SERPINB2, SNCA, IFI44L, TRIM22, MKNK2, OPTN, KLK10, SLC35G2, CASP10, RFTN1, LAMB1, PRNP, OAS2, SAT1, PLAUR, PPP1R16B, CRABP1, TACSTD2, KRT23, HBEGF, PTGER4,
PLIN2, RBM34, SLC2A1, OPHN1, SLC2A10, SOBP, MAL, RBMS1, NEBL, HSPA5, IL1RN, FEZ1, AUTS2, CYP27B1, RPS27L, DEFB1, PTK2B, LPAR6, TCN1, AREG, EPAS1, CADM1, CLEC2B, CRYAB, ADAM10,
IFIT3, PRAME, PLLP, FCGBP, ALOX5AP, LITAF, CXCL10, SLPI, IRF1, APOL1, PGBD5, PLAAT4, PROM1, FLRT3, MET, DKK3, ID3, SNX11, MVP, BCL3, KRT17, MX1, OLFML2A, CD14, ZYX,
XIC, SCARB2, CTSD, GGT1, HSP90AA1, CYTL1, FHL2, AOC1, SOX4, ID1, TESC, GUCY2C, COLEC11, HSPA1A, TMEM140, FXYD3, CCNG1, HSPB8, RTCA, LBH, CA2, P3H2, MCL1, HTRA1, KLHDC8A,
RAB8B, S100A11, DENND3, TGFA, AQP3, TRIM29, ACAA1, PAPSS2, DDIT3, H1-2, HACD3, CEACAM1, SIRPA, GADD45B, ARMCX3, P2RX5, KRT7, KLK11, INAVA, DNAJA1, ERAP2, SCGB2A1, HSP90AB1, SLC6A14, MGLL,
KRT13, PRSS23, PNMA8A, WWC1, ZMAT3, LGALS3BP, LXN, LAMP3, KYNU, SAMD4A, TUBB2A, C3, CASP2, RNASET2, ARPC3, VAMP8, ISG20, MAMLD1, TRANK1, CLDN10, RGS4, AMOTL2, GABRP, PABPC4, LMO2,
PARP12, MBD2, PAM, RNF128, IFI44, TRIP6, RASSF2, CD83, INHBB, IFIT1, DOCK9, SUSD4, PTPRO, GNE, PFKFB3, ADGRG6, RELB, EIF5A, IGF2BP3, ARHGEF28, SCGB1A1, SWAP70, RIN2, CTSS, MIR22HG,
PPA1, IFITM1, IFIT2, CREM, KCNJ15, CARMIL1, S100A10, STOM, MYRF, DNAJB2, PELI1, KLF4, LARP6, PEG10, SNAI2, TUFT1, SLC2A3, CHGB, DYNLL1, RAB6B, NT5E, AVPI1, PIK3IP1, PXDC1

Gene list: SFMBT1
Scm-like with four mbt domains 1. This gene shares high similarity with the Drosophila Scm (sex comb on midleg) gene. It encodes a protein which contains four malignant brain tumor repeat (mbt) domains and may be involved in antigen recognition. [provided by RefSeq, Jun 2012] (NCBI Entrez Gene Database, 51460)
Link: https://ncbi.nlm.nih.gov/gene/51460
